# bergapten

Organism: Homo sapiens
Source: Harmonizome dataset LINCS L1000 CMAP Chemical Perturbation Consensus Signatures
Set type: small molecule perturbation
Association: gene-small molecule associations by differential expression of gene following small molecule perturbation
Measurement: gene expression by L1000 assay

Increased expression (229):
APPBP2, CYFIP1, NCSTN, OXCT1, ATP2C1, PYGL, ANP32E, ERMP1, CHD3, PDS5A, VPS13B, SHANK2, ABCC4, LOXL1, TBC1D5, PARP1, COL5A2, ATMIN, GALNT1, TCEA2, RALBP1, ENTPD3, MAN2B2, LHFPL6, SEPTIN11,
VPS52, DNAJC13, NINJ2, SLC30A9, DPP3, TM9SF2, IQGAP1, LINC01963, PHKB, EIF4G3, PTPN11, GNPAT, POU6F1, FMO2, CCDC25, PIAS3, SERPINH1, PDE1A, MPPE1, RPL7, COBLL1, LRBA, CILP, GALNT10, TNKS,
LUM, SLAMF1, OPA1, AGMAT, PFKM, MPZL1, MOB1A, UBE4B, VWA8, PITRM1, WSB2, SMARCAL1, ITGAV, HACD2, TRAFD1, MEOX2, HLTF, MYCL, SRR, R3HDM1, FOSB, CYP1B1, LXN, PSIP1, NRDC,
ECPAS, COL5A1, MAPK9, PHTF1, HECTD4, GYG2, FBXW10B, OLFML3, NUDT4, STS, HSDL2, TLL2, LAPTM4B, LAMP2, OSBPL3, CBR4, TBC1D16, TSPY1, SEPTIN2, LTBP2, EPB41L2, C3, FHOD3, SLC12A8, ZNF318,
MSRB2, PCYOX1L, GPR107, TRAK2, SKIC3, ANKRD13C-DT, CCNG1, CCDC7, SLC38A10, ATP10A, C14orf93, BACE1, LANCL1, CPNE3, ABCB6, SIK2, DVL3, HDAC6, PPA1, CP, IL21, H6PD, STX6, AIM2, MUC1,
GLO1, LILRB3, GNB5, C5orf15, FBN1, PPL, CSDE1, SCARA3, ZMYM3, OVGP1, CCR5, INTS9, IRGQ, IL2RB, CDK2AP1, LY75, PAX8, MUC16, KCNA5, AMOT, ALAD, BTN2A3P, OLFML2B, ADAMTS5, SLC24A3,
RABL3, TMEM183A, P4HA2, NHLH2, LTA, FIBP, FKTN, SMARCA2, GZMB, ARB2A, LAIR2, POMGNT1, TBC1D4, HTT, UPK3A, TENM4, PRKCI, SGPL1, SLC39A6, PFN2, GYS1, HSD17B4, AHNAK2, MAF, NISCH,
MAP1LC3C, ADARB1, ACSL5, PER3, DLGAP5, SLC39A8, TPM1, MTHFD1, CTF1, DAAM2, MRC2, DHPS, PREP, TULP4, ITGB2, LETMD1, CD38, ITGA2B, TRAPPC10, UBXN2B, AVL9, ZNF606, PSMB4, C2, FOCAD,
VBP1, BBS1, PDGFRB, PPM1H, APOL1, PPIP5K2, MACROH2A2, ENTPD4, UFL1, FAM20B, CUL7, ICMT, IRF6, BICC1, FKBP3, TTC13, GSTM5, SVEP1, ITGBL1, SUSD6, CDK14, PRSS1, FBLN1, SLAMF8, VCAN,
IL22, DCN, CELSR2, QTMAN

Decreased expression (280):
ZNF324, UTP6, GLOD4, TWNK, PTRH2, IPPK, CALML5, SKIL, TXLNG, FGF2, HOXB9, AGO2, EXT1, CSNK1D, HPCAL1, PTCD3, PLEKHA1, LINC00115, RBM28, IMPG2, THAP7, ARL14, NR1H4, PIAS1, MTF2,
NGDN, RIN3, KRT33A, MAPK8IP3, SORCS3, ANGPT2, NUFIP1, IL11, CD44, TACO1, COA7, CORO1C, HIRA, AFF4, ZNF207, UTP18, LYL1, EFHD2, H1-10, NR2C2, RHPN1-AS1, H1-0, MUC2, NAGPA, MRM3,
PCGF1, USP36, DHRS2, HRK, ADRM1, TAF1A, TTLL4, UBE2O, SLC4A8, ZNF614, UBIAD1, SACK1E, SOSTDC1, GRWD1, KDM6B, TOP3B, CDK5RAP1, IGF2BP3, TEX12, IL1R2, UBE2I, OR3A1, IGF2BP2, CENPBD2P, GEMIN4,
RAB31, SAP30BP, LTB4R, NAP1L2, TUBAL3, MPHOSPH8, UTP25, LSG1, PPY2P, ZGPAT, TEX10, MCAT, FOSL1, ZNF394, DGKG, ZNF212, DDX10, MYC, ETV5, ALOX12B, PRR11, SLC26A3, PSMD12, MCHR1, P2RY4,
BRD2, EDN3, DDX39A, LRRC49, TAS2R3, PHKA1, H2AC18, PMM2, TRABD, CROCCP2, GRPEL1, ACD, PGM5, LONP1, TAF1B, CABIN1, PAX3, ZNF576, TMEM186, HTR4, METTL16, ZNF79, CRYGA, AUNIP, TMOD2,
TRMU, BRME1, DDIT3, RPP14, RCAN3, MAD2L1BP, DIDO1, CIAO1, DNMT3L, DSG1, KLF3, GPATCH1, GNB1L, OSBPL2, COL9A3, ATP6V0D1, VGF, KRT31, CCT8L2, NDUFA9, CLCN7, ZNF675, IFNA2, RHOB, H2AC8,
LINS1, CACNA1F, RTCB, TFAP2B, CLUHP3, IKZF5, AHDC1, C3orf52, TRNAU1AP, LRIG2, PPARGC1A, POLR1D, CPLANE2, XPNPEP3, ATP1B2, HIP1R, ZNF557, LAMB4, COL9A1, TIMM8A, SNAP29, FRK, H2BC17, SPHK1, EFNA4,
MT1E, PROX1, TREML2, CYP2R1, SERHL2, TTLL3, RBM39, HSPBAP1, CALML4, AGRP, NFKBIE, EXO1, CEBPG, POLR1C, CLCN5, RLBP1, TUBD1, IL36R, GRAMD1B, PELO, FAM120C, POLR2D, SEMA6A, ACTR5, WBP4,
SCAI, SLC6A7, EIF2B5, THAP9, POLR3E, UTP3, PTPRK, CYP21A2, NOP56, NUP85, ISG20L2, FST, NOC4L, TRIM9, GSTT1, PARP11, POM121L9P, DNTT, OVOL1, GNL3, SNRPN, BDNF, TJAP1, DDX47, ABCG2,
DPEP2, CHST5, GUSBP3, RPUSD2, LDLR, PGGT1B, SNCB, LLPH, SIN3B, SLC30A3, FABP7, MRPL46, DRG1, SLC28A2, BCO1, ZNF343, MT1HL1, PAX4, MIS18A, GINS4, TMEM63A, CA5A, SEC14L2, ZP2, ARSF,
TOE1, KRT20, ADAMTS12, EXOSC4, KLK5, CBX4, MOS, PRDM12, IER2, RABGGTB, ZNF235, DHX35, ATXN7L3B, UPP1, WNT1, NELL1, SGTA, COQ8B, ADORA2B, H4C1, GTF2H3, PDK1, IRX4, TAF13, MID1IP1,
NAP1L1, PUM1, TP53AIP1, EIF1B, FRMD4A
